Organism: Homo sapiens
Source: Harmonizome dataset Carcinogenome Chemical Perturbation Carcinogenicity Signatures
Set type: small molecule perturbation
Association: gene-small molecule perturbation associations by differential expression of gene following small molecule perturbation
Measurement: gene expression by L1000 assay

Increased expression (93):
TIAM1, ADO, CCL2, RRP8, IGF2BP2, SERPINE1, SNCA, WIF1, PCM1, FURIN, STX1A, NRBF2, CADM1, SH2B3, MSRA, HMGA2, EPHA2, CDCP1, GLRX, GNA15, PACSIN2, GPATCH8, RABGAP1L, AGR2, PYCR1,
TNKS, SPRY2, SLC25A13, MLLT11, EGR3, PLXNB2, NPAS2, DUSP4, KIF13B, FYN, PLCXD1, PPM1B, MN1, CEP57, CBR4, ADA2, RHOBTB2, IGF2BP3, GID4, INTS3, TIMM17B, FGD1, PHF20L1, TENT4A, KDELR3,
RAB11FIP2, ITGB5, HSD17B2, LYN, CHIC2, ETV5, VPREB1, KBTBD2, GAS2, PIGL, ISOC1, ECM1, ZNF451, AKIP1, ST13, TRIB3, SLC35F2, CAV3, LUZP1, RNF44, JRKL, DROSHA, NAV2, CST2, KIAA0930,
DUSP6, SPRY1, MTMR11, MORC2, DFFA, IL20RA, LRRC37A3, MTRR, GDF10, SH3GLB1, PTPRE, SLCO4A1, CSGALNACT2, LIF, KLHL7, TRIB1, PTPN1, DKK3

Decreased expression (118):
PPP2R5E, NUP85, SLC5A6, PUF60, PPIC, UBE3C, CANT1, MRPS7, ARID4B, CREG1, LLGL2, RNASE7, MRPL58, ADI1, SH3D19, ATF5, GRB2, S100A8, ATP6V0B, POLDIP2, NRIP1, DRC9, ADRB2, ITGAE, SLC25A46,
KCTD2, SAP30BP, ZDHHC6, PSMC4, RALGDS, ARMC7, POMT1, ALKBH4, EIF4A3, CEBPA, MSMO1, CENPX, RRS1, SPOP, NINJ1, RHBG, TDG, PRCP, NHERF1, NFIL3, GADD45G, SRSF2, DNAJC15, SIAH2, FASN,
BAD, NT5C, PLOD2, ACOX1, TMEM94, TENT5C, CCL18, MVD, MRPL49, SYNGR2, NT5DC2, SPINT2, HDHD3, TEX10, TMEM50A, PSME1, RBM4B, GGA3, DOLK, JPT1, FDXR, MRPL11, ATP5PD, BPHL, IDI1,
ARPC4-TTLL3, WBP1L, MCRS1, DOLPP1, MSRB1, GLOD4, SUMO4, TPGS1, PRR15L, PIK3C2B, CYBC1, ZNF747, NDUFB11, TLCD3A, TXNL1, ABCF3, CDC42, DENND5B, TMEM168, SOAT2, SHQ1, NGRN, SCARB1, AKTIP, CIRBP,
RTF2, PEPD, RAB1B, EYA2, SFXN1, UBAC1, UNG, FAM50B, HSD17B10, STX17, ZSCAN5A, SPOUT1, HOXC6, HACD2, BAG1, ATP6V0C, CTSG, ABCA3

Gene set: CRCGN017_MCF10A.WT.HP_24H:B16
flutamide 100.0 um perturbation at 24 h in MCF10A.WT.HP (Carcinogenome)
